Organism: Homo sapiens
Source: Enrichr library LINCS L1000 Chem Pert
Set type: genes differentially expressed after treatment with a drug or compound
Resource: https://clue.io/

Up-regulated or higher (93):
- IFT122 (intraflagellar transport 122)
- ADH5 (alcohol dehydrogenase 5 (class III), chi polypeptide)
- CYP2R1 (cytochrome P450 family 2 subfamily R member 1)
- EPOR (erythropoietin receptor)
- TGFB1 (transforming growth factor beta 1)
- ABCA4 (ATP binding cassette subfamily A member 4)
- C2CD5 (C2 calcium dependent domain containing 5)
- KAT7 (lysine acetyltransferase 7)
- EIF4B (eukaryotic translation initiation factor 4B)
- HLF (HLF transcription factor, PAR bZIP family member)
- ARID1A (AT-rich interaction domain 1A)
- ZSWIM1 (zinc finger SWIM-type containing 1)
- NRG1 (neuregulin 1)
- ZXDB (zinc finger X-linked duplicated B)
- EPS8L2 (EPS8 signaling adaptor L2)
- NFIL3 (nuclear factor, interleukin 3 regulated)
- GRK4 (G protein-coupled receptor kinase 4)
- B9D2 (B9 domain containing 2)
- SEC63 (SEC63 protein translocation regulator)
- BBX (BBX high mobility group box domain containing)
- KRT12 (keratin 12)
- ARID4A (AT-rich interaction domain 4A)
- EIF3M (eukaryotic translation initiation factor 3 subunit M)
- MAU2 (MAU2 sister chromatid cohesion factor)
- BIRC2 (baculoviral IAP repeat containing 2)
- ZC3H7B (zinc finger CCCH-type containing 7B)
- PCDH7 (protocadherin 7)
- DBH (dopamine beta-hydroxylase)
- XK (X-linked Kx blood group antigen, Kell and VPS13A binding protein)
- POU5F1P4 (POU class 5 homeobox 1 pseudogene 4)
- CEP68 (centrosomal protein 68)
- RHOV (ras homolog family member V)
- ADCY2 (adenylate cyclase 2)
- ASAH1 (N-acylsphingosine amidohydrolase 1)
- GTF2H3 (general transcription factor IIH subunit 3)
- DAPK1 (death associated protein kinase 1)
- AASS (aminoadipate-semialdehyde synthase)
- KHDRBS3 (KH RNA binding domain containing, signal transduction associated 3)
- PRY (PTPN13 like Y-linked)
- APOE (apolipoprotein E)
- IGFBP1 (insulin like growth factor binding protein 1)
- EIF5B (eukaryotic translation initiation factor 5B)
- DCTN5 (dynactin subunit 5)
- APC2 (APC regulator of Wnt signaling pathway 2)
- ANO10 (anoctamin 10)
- ERG (ETS transcription factor ERG)
- ALG8 (ALG8 alpha-1,3-glucosyltransferase)
- PTN (pleiotrophin)
- GRN (granulin precursor)
- APEH (acylaminoacyl-peptide hydrolase)
- DNTTIP2 (deoxynucleotidyltransferase terminal interacting protein 2)
- DCAF11 (DDB1 and CUL4 associated factor 11)
- EDDM3B (epididymal protein 3B)
- AP3D1 (adaptor related protein complex 3 subunit delta 1)
- GYG2 (glycogenin 2)
- SLC2A6 (solute carrier family 2 member 6)
- GRID2 (glutamate ionotropic receptor delta type subunit 2)
- GPD2 (glycerol-3-phosphate dehydrogenase 2)
- SIRT3 (sirtuin 3)
- ZWILCH (zwilch kinetochore protein)
- HEXA (hexosaminidase subunit alpha)
- PTK2B (protein tyrosine kinase 2 beta)
- FLJ42627 (uncharacterized LOC645644)
- ARID5A (AT-rich interaction domain 5A)
- DYNC2LI1 (dynein cytoplasmic 2 light intermediate chain 1)
- ERAL1 (Era like 12S mitochondrial rRNA chaperone 1)
- ZSCAN5A (zinc finger and SCAN domain containing 5A)
- MIA2 (MIA SH3 domain ER export factor 2)
- ZBTB3 (zinc finger and BTB domain containing 3)
- LHFPL6 (LHFPL tetraspan subfamily member 6)
- ZWINT (ZW10 interacting kinetochore protein)
- FBXO9 (F-box protein 9)
- NARS1 (asparaginyl-tRNA synthetase 1)
- AAK1 (AP2 associated kinase 1)
- FOXG1 (forkhead box G1)
- C5 (complement C5)
- GM2A (ganglioside GM2 activator)
- SLC27A3 (solute carrier family 27 member 3)
- PATZ1 (POZ/BTB and AT hook containing zinc finger 1)
- GGA2 (golgi associated, gamma adaptin ear containing, ARF binding protein 2)
- INF2 (inverted formin 2)
- CDH3 (cadherin 3)
- PDGFRA (platelet derived growth factor receptor alpha)
- ZXDC (ZXD family zinc finger C)
- TMEM258 (transmembrane protein 258)
- MNAT1 (MNAT1 component of CDK activating kinase)
- CEP76 (centrosomal protein 76)
- KCNJ12 (potassium inwardly rectifying channel subfamily J member 12)
- FRZB (frizzled related protein)
- ASRGL1 (asparaginase and isoaspartyl peptidase 1)
- CCL25 (C-C motif chemokine ligand 25)
- NKAPD1 (NKAP domain containing 1)
- ARHGAP35 (Rho GTPase activating protein 35)

Down-regulated or lower (61):
ACOX1, ADAM2, AFM, ALDH9A1, ALDOA, APOOL, ASF1B, ATP2B2, BMAL1, BMP7, BNIP3, CBLB, CD164, CD93, CDH4, CDKN1C, CHD8, CIB2, CLEC1B, CMAS, COPS7B, COPS8, CPNE6, CPOX, CYFIP2,
DAXX, DICER1, DSP, ELK4, GPLD1, HSPA13, HSPH1, IL12A, IL16, ITIH4, ITSN1, KCNA2, KCNK7, KIF3B, KIR3DL1, LHX1, LINC00472, LMX1B, MELK, MPP3, NALF2, NPL, NPR2, OPRM1, PHKA1,
PRUNE1, RASA1, SMYD3, STUM, TAPBPL, TJAP1, TMT1A, TXNRD1, WASF3, ZNHIT6, ZSCAN12

Gene list: CPC006 H1299 6H-BRD-K92317137-10.0
